Gene set: Tristetraprolin Ttp Splenic Ttpδare GSE65357 1
Species: Mus musculus
Database: Enrichr library RNAseq Automatic GEO Signatures Mouse
Study: GSE65357
Set type: genes differentially expressed between conditions of a GEO RNA-seq study

Up-regulated or higher (250):
2510009E07Rik Abat Abhd4 Ccr9 Ackr2 Ackr5 Adam28 Adgrg1 Adgrl4 Ahcyl2 Ahr Ahsa2 Alas2 Alox15 Amigo2 Angpt1 Anpep Apba1 Aph1b Arhgap18 Arrdc4 Asap2 Asprv1 Atp1b1 Bbc3 Bpgm
Bspry Btnl9 Cacna1e Cacnb4 Cav1 Ccdc148 Ccl24 Ccng1 Ccr1 Cd1d1 Cd80 Cd93 Cdh1 Cdr2 Cep170b Chdh Chek2 Chi3l1 Chka Chordc1 Cldnd1 Cntnap1 Cpe Crispld2 Crocc2
Ctnna1 Ctnnd1 Cyp4f37 Dcun1d1 Dhrs3 Dlg4 Dmwd Drd5 Dynll2 Ebi3 Eef2k Ehd2 Elapor1 Ell3 Epcam Esam Esm1 Esr1 F2r Fam151a Fam167a Fam220a Fech Fgl2 Fhod3
Fkbp4 Flt4 Fndc7 Gabarapl2 Gca Gfpt1 Gm8221 Gpr34 Gpr83 Gria3 Hba-a1 Hba-a2 Hbb-bs Hbb-bt Cpd Hs3st3b1 Hspa4l Igf1r Igkv4-81 Il12a Il2rb Il9r Irs2 Isca1 Isg20
Itga8 Itgae Itgb3 Jaml Jcad Kcnk5 Kdr Kit Leprotl1 Lipc Lman2l Lmo7 Lrrc1 Ltb4r1 Ltk Lurap1 Map7 Mapk13 Marchf6 Marco Mcam Mcoln3 Mfhas1 Mfsd6 Mgam
Mgl2 Mical2 Mical3 Mier3 Mkrn1 Mmp25 Msantd4 Mtus1 Myb Myct1 Myo18b Myo1h Myo6 Myof Myom1 Nebl Neo1 Net1 Nfatc2 Niban1 Nlrp1b Notch4 Nptxr Nr5a1 Nudt4
Nus1 Ogn Olfm1 Optn P2rx1 P3h2 P4ha1 Palld Pank1 Paqr8 Pbx3 Pcolce2 Pcp4 Pde3a Pde5a Pdgfd Pdia4 Pak1 Plcb4 Plekha5 Pmepa1 Polr1has Ppfibp2 Prmt2 Prob1
Prxl2a Ptpn14 Pygl Rab44 Rap1gap Rec8 Retnlg Rhbdf1 Rida Rnase12 Rsad2 Rsu1 Rtl5 Sel1l3 Sema4f Serpina3f Serpina3g Serpinb10 Serpine2 Slamf8 Slc25a24 Slc43a3 Slc6a1 Slc9a9 Slit3
Snca Snx22 Snx31 Sort1 Sp6 Specc1 Spint2 Sspo St13 St14 St3gal2 Stx3 Stxbp6 Sulf2 Syne2 Syt11 Syt6 Tarm1 Tbc1d9 Tenm4 Tent5c Tfdp2 Tgfbr3 Timp3 Tjp1
Tlr3 Tmem33 Tmod2 Tmx4 Tnfrsf19 Tnfsf14 Trem1 Trim30c Tro Tspan9 Ttc39a Tubg2 Ube2l6 Ube2o Vill Vps37a Vsig4 Whrn Wls Wnt10a Wt1 Xcr1 Zfp239 Zfp366

Down-regulated or lower (249):
Gal3st2, Xrn2, Rbm3, Azin2, Dgkd, Rgs14, Smim14, Slc38a6, Lamc2, Susd6, Prss12, Ralgps2, Cytip, Pik3r2, Ncln, Igkv17-127, Cacna1b, Hvcn1, Mlc1, Grap2, Adam33, Enpp2, Ptk2b, Dsc3, Tcerg1l,
Ccl21a, Noct, Igkv4-79, Ighv14-2, Clu, Snap91, Il4ra, Aoc1, Igkv17-121, Nsmce1, Hlcs, Cbx7, Ubald1, Adgb, Cxcl13, AC109138.1, Gad1, Igkv13-84, Def6, Il4i1, Gucd1, Tma16, Gm11346, Rasa3, Nphs1,
Mif4gd, Mylip, Mical1, Zfp36l1, Tspoap1, Rrm2b, Tlr1, Coro1a, Smad7, H2-T23, Arhgef10l, Tmem198b, Gpr174, Mapk6, Lbhd2, Mfge8, Carns1, Gm20612, Rab42, Cdipt, Grem1, Wdr31, Lpar1, Iglv1, Arhgef18,
Fcer2a, Dram1, Srpk3, Ighv14-4, Spns2, Gpnmb, Hpse, Slc4a7, Usp28, Traf5, Nr4a1, Lrrc8d, Neurl3, Tec, Prame62, Mcoln2, Il10ra, Arid3b, Gm6882, Kif21b, 4930523C07Rik, Chst3, Grk6, Ncf1, Impg2,
Bst1, Dmac2, Ighv9-2, H2-T10, Ighv1-26, Igkj4, Klhdc7a, Igkv5-45, Dsg2, Ighv1-58, Pcdh10, Dennd3, Ace, Snx2, Dusp2, Cyp2ab1, Ighg1, Zdhhc20, Kmo, Stoml1, Begain, Dsc2, Tnfrsf13b, Btla, Dipk1a,
Itgb4, Camk2a, Ndor1, Aass, Lyz1, Sfn, Cadm2, Cd55, Slc25a25, Rhbdd1, Hdac10, Dapl1, Clcf1, Cd22, GM10040, Stac2, Haao, B3gnt8, Galnt4, Gramd4, Cd6, Sfxn3, Slc44a2, Igkv4-86, Zcchc7,
Xylb, Ccdc88c, Btnl2, Fli1, Ccdc9, Madcam1, Peds1, Gprin1, Pxk, Gm13081, Stk11ip, Hdhd2, Mybpc2, Ighv4-1, GM9864, Eno3, Zfp512b, Mss51, Pou2f2, Rhoh, Ffar1, Nfkbiz, Pcdh15, Cfb, Chml,
Cacna1i, B3gnt2, Rubcnl, Fanca, Nrm, Tunar, Tnn, Gmeb2, Plaur, Krt20, BC106179, Ripor2, Gpr155, Add3, Evl, Kcnj1, Ing5, Colq, Dgka, Lrat, Prkcz2, Fam149b, Palm3, Stra6, Syt1,
Ptp4a3, Slc9b1, Cybrd1, Ntn5, St6gal1, Sulf1, Sh3bp2, Cd55b, Tctn1, Igkv2-109, Lat2, Orai2, S1pr4, Stk38, Neurod4, Cacna1a, Endou, Fosb, Pcif1, Scn4a, Clec2i, Ccr6, B3gnt5, Arhgap45, Cmah,
Lyz2, Arhgef3, Scml4, Txndc5, Tmem71, Opn3, Cc2d2b, Atosa, Ints4, Sike1, Islr2, Crym, Ighd, Rnf144a, Cacna2d3, Gimap6, Rhbdf2, Ctsh, Zpbp2, Igkv6-32, Ighv1-15, Kif21a, Rapgef4, Cilp
